Organism: Homo sapiens
Source: Enrichr library LINCS L1000 Chem Pert
Set type: genes differentially expressed after treatment with a drug or compound
Resource: https://clue.io/

Up-regulated or higher (105):
- ABAT (4-aminobutyrate aminotransferase)
- ACSL5 (acyl-CoA synthetase long chain family member 5)
- ADIRF (adipogenesis regulatory factor)
- AGR2 (anterior gradient 2, protein disulphide isomerase family member)
- AIF1 (allograft inflammatory factor 1)
- AKR1C1 (aldo-keto reductase family 1 member C1)
- AKR1C2 (aldo-keto reductase family 1 member C2)
- AKR1C3 (aldo-keto reductase family 1 member C3)
- AMIGO2 (adhesion molecule with Ig like domain 2)
- ANKMY2 (ankyrin repeat and MYND domain containing 2)
- APOC1 (apolipoprotein C1)
- ARHGEF3 (Rho guanine nucleotide exchange factor 3)
- ARMCX3 (armadillo repeat containing X-linked 3)
- ARMCX6 (armadillo repeat containing X-linked 6)
- ATRX (ATRX chromatin remodeler)
- BCL6 (BCL6 transcription repressor)
- BST2 (bone marrow stromal cell antigen 2)
- C1QA (complement C1q A chain)
- C1QB (complement C1q B chain)
- CAT (catalase)
- CBLB (Cbl proto-oncogene B)
- CEACAM6 (CEA cell adhesion molecule 6)
- CES1 (carboxylesterase 1)
- CFB (complement factor B)
- CHST15 (carbohydrate sulfotransferase 15)
- CLU (clusterin)
- COL6A3 (collagen type VI alpha 3 chain)
- CP (ceruloplasmin)
- CSTA (cystatin A)
- CTSB (cathepsin B)
- CYP4B1 (cytochrome P450 family 4 subfamily B member 1)
- EFNA1 (ephrin A1)
- EHD3 (EH domain containing 3)
- F13A1 (coagulation factor XIII A chain)
- FGG (fibrinogen gamma chain)
- FUT8 (fucosyltransferase 8)
- GATA6 (GATA binding protein 6)
- GCLC (glutamate-cysteine ligase catalytic subunit)
- GJA1 (gap junction protein alpha 1)
- GLRX (glutaredoxin)
- GPX2 (glutathione peroxidase 2)
- H1-2 (H1.2 linker histone, cluster member)
- H2AC6 (H2A clustered histone 6)
- H2BC21 (H2B clustered histone 21)
- H2BC5 (H2B clustered histone 5)
- HBB (hemoglobin subunit beta)
- HMOX1 (heme oxygenase 1)
- HSPA1A (heat shock protein family A (Hsp70) member 1A)
- IFI27 (interferon alpha inducible protein 27)
- IFI6 (interferon alpha inducible protein 6)
- IFITM1 (interferon induced transmembrane protein 1)
- INPP4B (inositol polyphosphate-4-phosphatase type II B)
- ISG15 (ISG15 ubiquitin like modifier)
- KIZ (kizuna centrosomal protein)
- KRT19 (keratin 19)
- LCN2 (lipocalin 2)
- LDLR (low density lipoprotein receptor)
- LGALS3BP (galectin 3 binding protein)
- LPAR6 (lysophosphatidic acid receptor 6)
- LXN (latexin)
- LY96 (lymphocyte antigen 96)
- LYZ (lysozyme)
- MAF (MAF bZIP transcription factor)
- MAFB (MAF bZIP transcription factor B)
- MAGED1 (MAGE family member D1)
- MEIS3P1 (Meis homeobox 3 pseudogene 1)
- MS4A4A (membrane spanning 4-domains A4A)
- MVP (major vault protein)
- MX2 (MX dynamin like GTPase 2)
- PDGFRA (platelet derived growth factor receptor alpha)
- PLAAT4 (phospholipase A and acyltransferase 4)
- PLCB1 (phospholipase C beta 1)
- PPBP (pro-platelet basic protein)
- PTPRK (protein tyrosine phosphatase receptor type K)
- PYCARD (PYD and CARD domain containing)
- QPRT (quinolinate phosphoribosyltransferase)
- RARRES1 (retinoic acid receptor responder 1)
- RASSF2 (Ras association domain family member 2)
- RNASET2 (ribonuclease T2)
- RPS4Y1 (ribosomal protein S4 Y-linked 1)
- S100A8 (S100 calcium binding protein A8)
- S100A9 (S100 calcium binding protein A9)
- S100P (S100 calcium binding protein P)
- SAT1 (spermidine/spermine N1-acetyltransferase 1)
- SELENBP1 (selenium binding protein 1)
- SELENOP (selenoprotein P)
- SLC11A2 (solute carrier family 11 member 2)
- SLC1A1 (solute carrier family 1 member 1)
- SQSTM1 (sequestosome 1)
- TBC1D9 (TBC1 domain family member 9)
- TIMP3 (TIMP metallopeptidase inhibitor 3)
- TM4SF1 (transmembrane 4 L six family member 1)
- TNFSF10 (TNF superfamily member 10)
- TPD52L1 (TPD52 like 1)
- TRIB2 (tribbles pseudokinase 2)
- TSC22D3 (TSC22 domain family member 3)
- TSPAN13 (tetraspanin 13)
- TSPAN6 (tetraspanin 6)
- TYROBP (transmembrane immune signaling adaptor TYROBP)
- UBA7 (ubiquitin like modifier activating enzyme 7)
- UGDH (UDP-glucose 6-dehydrogenase)
- VAV3 (vav guanine nucleotide exchange factor 3)
- YPEL5 (yippee like 5)
- ZNF185 (zinc finger protein 185 with LIM domain)
- ZNF91 (zinc finger protein 91)

Down-regulated or lower (178):
ANP32E, ANXA1, APOBEC3B, ASF1B, ASPM, ASPN, ATAD2, AURKA, AURKB, BIRC5, BTG3, BUB1, BUB1B, CCNA2, CCNB2, CCNE2, CCNF, CDC20, CDC25A, CDC25B, CDC45, CDC6, CDCA3, CDCA4, CDCA8,
CDK1, CDK2, CDKN1A, CDKN2C, CDKN3, CDT1, CENPA, CENPE, CENPF, CENPN, CENPU, CEP55, CHEK1, CIT, CKS1B, COL1A1, CTNNAL1, CYP1B1, DBF4, DEK, DEPDC1, DHFR, DLGAP5, DNAJC9, DSCC1,
DTL, E2F8, ECT2, ENO1, ENO2, EREG, ESPL1, EXO1, EZH2, FANCI, FBXO5, FEN1, FOSL1, FOXM1, GAL, GINS2, GMNN, GTSE1, H2AX, H4C3, HJURP, HLA-DQA1, HMGB1, HMGB2, HMMR,
HNRNPC, IGFBP5, IGL, KIF11, KIF14, KIF15, KIF18A, KIF18B, KIF20A, KIF23, KIF2C, KIF4A, KIFC1, LBR, LIG1, LMNB1, LMNB2, MAD2L1, MCM10, MCM3, MCM4, MCM7, MKI67, MYBL1, MYBL2,
NCAPD2, NCAPG, NCAPG2, NCAPH, NDC80, NEIL3, NEK2, NEMP1, NIBAN1, NR2F6, NSD2, NUP62, NUSAP1, OIP5, PARP2, PBK, PBX3, PCSK1, PEG10, PIMREG, PLK1, PLK4, PLP2, PRC1, PSIP1,
PSRC1, PTBP1, PTMA, PTTG1, RACGAP1, RAD21, RAD51, RAD51AP1, RAI14, RFC2, RFC3, RFC5, RNASEH2A, RRM1, RRM2, SDC2, SEPTIN11, SHCBP1, SLC43A3, SMC2, SMC4, SPAG5, SPC25, SPDL1, STIP1,
STMN1, TACC3, TAGLN2, TEAD4, TFAP2C, TFDP1, TLCD3A, TMPO, TMSB15A, TNC, TOP2A, TPX2, TRIP13, TRMT5, TROAP, TTK, TUBB2A, TUBB3, TUBB4B, TUBB6, TYMS, TYRP1, UBE2C, UBE2S, UBR7,
USP1, YKT6, ZWINT

Set: LJP006 BT20 24H-palbociclib-0.37
